Organism: Homo sapiens
Source: Enrichr library LINCS L1000 Chem Pert
Set type: genes differentially expressed after treatment with a drug or compound
Resource: https://clue.io/

Up-regulated or higher (90):
ADH5, ADRA1A, AGO2, AKAP13, ANAPC5, AQP1, ATP2A3, ATP6V1D, ATP6V1E1, AURKA, AURKB, BAZ2A, BCL10, BMP8A, CACYBP, CASKIN2, CCND2, CCR9, CDHR1, CENPN, CEP104, CEP72, CHCHD7, CLASP2, CLCNKB,
CLDN7, CLPP, COL2A1, CRB1, DICER1, DKK3, DPM3, DSP, DTL, ELK4, ELP4, EPS8, FAM234B, FPGS, FRS2, FTSJ1, HMX1, HUNK, IFNA2, IL16, INPP5B, ITGA2, ITGA2B, ITGB3, ITPK1,
JAK3, KCND3, KNG1, KRT34, LAMC3, LINC00472, LMX1B, LOX, MAP3K3, MIS18A, MPC2, MPZL1, MTF2, NPBWR2, NPY6RP, NR0B1, NR0B2, NR2F6, OSM, PATJ, PHGDH, PKLR, PMP22, PMPCA, PNLIPRP2,
PPP1R12B, PTK2B, SCCPDH, SIGLEC8, SPICE1, ST3GAL6, STIMATE, TCF7, TFDP1, TJAP1, TRIM13, UBE2C, UBQLN2, WASHC3, WNT7A

Down-regulated or lower (70):
- ABLIM1 (actin binding LIM protein 1)
- ADRB3 (adrenoceptor beta 3)
- AKR1C1 (aldo-keto reductase family 1 member C1)
- ALMS1 (ALMS1 centrosome and basal body associated protein)
- ARID3B (AT-rich interaction domain 3B)
- ASAP3 (ArfGAP with SH3 domain, ankyrin repeat and PH domain 3)
- BBS10 (Bardet-Biedl syndrome 10)
- BCL2 (BCL2 apoptosis regulator)
- C11orf71 (chromosome 11 open reading frame 71)
- CA5B (carbonic anhydrase 5B)
- CASP2 (caspase 2)
- CCDC33 (coiled-coil domain containing 33)
- CCDC40 (coiled-coil domain 40 molecular ruler complex subunit)
- CDC42BPA (CDC42 binding protein kinase alpha)
- CDK16 (cyclin dependent kinase 16)
- CDK5RAP3 (CDK5 regulatory subunit associated protein 3)
- CFLAR (CASP8 and FADD like apoptosis regulator)
- CHIC2 (cysteine rich hydrophobic domain 2)
- CNTNAP1 (contactin associated protein 1)
- COL8A1 (collagen type VIII alpha 1 chain)
- CROCC (ciliary rootlet coiled-coil, rootletin)
- DHRS2 (dehydrogenase/reductase 2)
- DICER1 (dicer 1, ribonuclease III)
- DPP6 (dipeptidyl peptidase like 6)
- DPYD (dihydropyrimidine dehydrogenase)
- EPAS1 (endothelial PAS domain protein 1)
- EXTL3 (exostosin like glycosyltransferase 3)
- FBXO9 (F-box protein 9)
- FERMT2 (FERM domain containing kindlin 2)
- FLNB (filamin B)
- FRZB (frizzled related protein)
- GABRE (gamma-aminobutyric acid type A receptor subunit epsilon)
- GABRQ (gamma-aminobutyric acid type A receptor subunit theta)
- GART (phosphoribosylglycinamide formyltransferase, phosphoribosylglycinamide synthetase, phosphoribosylaminoimidazole synthetase)
- GOLGA2 (golgin A2)
- GRM2 (glutamate metabotropic receptor 2)
- HADHB (hydroxyacyl-CoA dehydrogenase trifunctional multienzyme complex subunit beta)
- HLA-DRA (major histocompatibility complex, class II, DR alpha)
- HOXA10 (homeobox A10)
- HSPA1A (heat shock protein family A (Hsp70) member 1A)
- ICAM3 (intercellular adhesion molecule 3)
- IKBKB (inhibitor of nuclear factor kappa B kinase subunit beta)
- ITGA8 (integrin subunit alpha 8)
- KYAT3 (kynurenine aminotransferase 3)
- LPGAT1 (lysophosphatidylglycerol acyltransferase 1)
- MFSD1 (major facilitator superfamily domain containing 1)
- MICALL1 (MICAL like 1)
- NIPSNAP2 (nipsnap homolog 2)
- NRAS (NRAS proto-oncogene, GTPase)
- NRSN2 (neurensin 2)
- NRTN (neurturin)
- PIK3C2B (phosphatidylinositol-4-phosphate 3-kinase catalytic subunit type 2 beta)
- PRCP (prolylcarboxypeptidase)
- PRKACA (protein kinase cAMP-activated catalytic subunit alpha)
- PRPF4 (pre-mRNA splicing tri-snRNP complex factor PRPF4)
- PSMG1 (proteasome assembly chaperone 1)
- PTMA (prothymosin alpha)
- RAB11B (RAB11B, member RAS oncogene family)
- RAB11FIP2 (RAB11 family interacting protein 2)
- RFX5 (regulatory factor X5)
- SLF2 (SMC5/6 complex localization factor 2)
- SMNDC1 (survival motor neuron domain containing 1)
- SPEN (spen family transcriptional repressor)
- TIMM9 (translocase of inner mitochondrial membrane 9)
- URI1 (URI1 prefoldin like chaperone)
- ZNF821 (zinc finger protein 821)
- ZWILCH (zwilch kinetochore protein)
- ZWINT (ZW10 interacting kinetochore protein)
- ZXDB (zinc finger X-linked duplicated B)
- ZXDC (ZXD family zinc finger C)

Gene list: CPC006 SKM1 6H-retinoic acid-40.0
